# Moxidectin

Organism: Homo sapiens
Source: Enrichr library LINCS L1000 Chem Pert Consensus Sigs
Set type: genes differentially expressed after treatment with a drug or compound
Resource: https://maayanlab.cloud/sigcom-lincs/#/Download

Up-regulated or higher (244):
FRZB, CAND2, C7, ERP44, LMO2, HELLS, BST2, AOX1, PLK1, MFAP4, ATP5MG, ATF3, CD200, C2CD2, ARMCX6, HOXC6, THBS4, EFEMP2, MTR, TRIM44, KYNU, SELL, FMO1, KLK11, DDR2,
STUB1, LSM5, GATM, LPL, ANXA6, AKIRIN1, SURF1, EIF1, DUSP7, KLF4, CCKBR, LY6D, EIF5, MEIS1, GOLGA8H, STEAP1, PBX3, KLF2, GTF3A, TYRP1, PSMA7, PGAM1, MT1E, RET, PPIF,
VWA5A, FAM162A, QPRT, GPC3, IMPDH2, RCAN1, PRPF4, NPTX1, PCP4, PDZD2, KLK8, AQP3, MGLL, PABPC4, ZNF32, SPRY4, PDIA3, KRT23, ARMCX2, RRAGD, ADIRF, KLK6, SRPX2, SCG5, HTRA1,
PTGER3, ADGRL2, RGS4, MRPL57, NPY1R, PCOLCE2, ARHGAP32, TMEM164, ACAT2, MRPS16, PFN2, RBM34, CRYAB, ERAP2, S100P, OLFML3, KRT1, MAB21L2, TOR1A, DLST, OLFM1, PLLP, CRABP1, PROM1, PKIA,
PTEN, MAST4, SLC47A1, PAMR1, NAP1L2, NPTX2, OXA1L, TMEM38B, NSG1, SLC2A10, GAS1, MT1G, VILL, GNAS, CD36, ATP5PD, UGCG, FLT3, TGFBR3, EMP2, HILPDA, SPINK1, FERMT1, KLK7, PHLDA1,
PLXNA2, PODXL, CAPN3, BBX, ARPC5L, SCG2, PPP1R13B, TAC1, KLK10, SLC4A4, TMEM176A, TPBG, ATRAID, CDV3, BBOX1, GPM6B, PNMA2, TAF15, PMEL, MDK, PTX3, SCUBE2, CRABP2, U2AF1, MT1F,
NDN, OXR1, FCGBP, POP5, POGLUT1, IGFBP5, IFI44, EIF4EBP2, CXCL14, TXN, AK4, PLAT, MT1H, CDH2, IFRD2, FBXL12, NANOG, TRIM29, CDC20, PDE2A, FZD4, MT1X, ERP29, KIF5C, ANK2,
LAMP5, STK10, GAL, CA12, CLDN10, DLK1, CXCL12, TP53I3, CLEC11A, EEF1D, FHL1, NUP93, ICAM2, RGS5, RBP1, GSTM3, INAVA, KCNJ15, SOBP, NOLC1, IMPA2, TOMM20, CPVL, DOK5, PCDH8,
DDX21, ARMCX1, INPP5B, NRCAM, BHMT, LY6E, CSRP2, ADAT1, DUSP3, KCNE4, AOC1, GPX7, G0S2, ACKR3, TNFRSF11B, MT1HL1, FJX1, AK2, GGPS1, ERLIN2, SPRY2, LDB2, TIMM8B, ALDH3B2, HOXC10,
COL17A1, GREB1, TTC39A, CAP2, COX4I1, TFF1, LMNB1, FABP5, TRAPPC3, AFP, MGP, SFRP1, ASS1, SERPINB2, ITM2A, GPX3, VCAM1, PEG3, BEX4

Down-regulated or lower (248):
ABCC1, ABCC5, ABHD3, ABI1, ACTB, ADAMDEC1, AIM2, AKAP8L, ALDH1A1, ALOX5, ANKRD28, ANOS1, APLP2, APMAP, APOD, ARNT2, ASNS, ASPN, ATP6V0E2, B4GALT5, BAG2, BASP1, BCL2L1, BIK, BTBD3,
C1QA, C1QB, CALCRL, CAPNS1, CAV2, CCDC86, CCNB1, CD14, CD151, CD163, CD40, CD46, CD55, CD74, CD86, CDC34, CEACAM6, CFB, CFD, CHN1, CKB, CLCN3, CLDND1, CLEC5A, CLTC,
CLU, COBL, COL4A5, COMT, CPA3, CPB1, CPOX, CPS1, CREB1, CSGALNACT1, CST6, CSTA, CXCL10, CXCL11, CXCL13, CXCL2, CXCL9, CYBB, CYP1B1, DAPK1, DCLK1, DLX5, DMXL2, DNAJC12, DNAJC6,
DNASE2, DOCK4, DRC9, DSE, DSP, DST, E2F2, EIF1AY, EIF2AK1, ENPP2, ERMP1, EZR, F13A1, FAM3C, FASN, FBN1, FCER1G, FEM1B, FKBP4, FOCAD, FOXO1, FUCA1, G6PD, GALNT7, GASK1B,
GCLC, GNA11, GPRC5A, GRB7, GRIA2, GSPT1, GZMA, HDGFL3, HLA-DMB, HMG20B, HSPA4, IL18, INHBA, ITGAM, JAG1, JCHAIN, KAT2B, KCNS3, KIF5B, KRT17, KRT18, KRT19, KRT7, KRT81, LAP3,
LHFPL2, LRRC15, LTF, LUM, MAGEB2, MAMLD1, MAP7, MARCKS, MED13, MED24, MERTK, MET, METRN, MEX3D, MICAL2, MICAL3, MMP12, MRPS12, MS4A1, MYO10, MYO6, MYRF, NCF2, NEDD9, NFE2L3,
NOTCH2, NPL, NTRK2, NUAK1, NXN, OSBPL10, PACSIN2, PAPSS1, PBK, PDGFC, PHLDA2, PIK3CA, PLA2G7, PLPP2, PLXNB2, PMP22, PNPLA6, POLR2I, PON2, PON3, POU2AF1, PPP2CB, PRAME, PRKCZ, PRSS8,
PRTN3, PSMD3, PTPRD, PXN, PYGL, RASGRP3, RNASE1, SCGB1A1, SDC4, SEC14L1, SELENOP, SERPINA3, SERPINB9, SETD5, SFTPA2, SFTPB, SFTPC, SFTPD, SGMS1, SH3BP4, SIRT3, SLC1A1, SLC34A2, SMAD1, SMAD7,
SMCO4, SNAP25, SOCS1, SOX9, SPEN, SPOCK1, SPP1, SPTSSA, SRGN, SRP54, SSX1, STAP1, STX6, SUN1, SYT1, TBC1D9, TBCB, TBL2, TCF12, TCF4, TGFB1, TGFBI, TGM2, TLR4, TM6SF1,
TNFRSF17, TNFSF10, TOX3, TPD52, TPD52L1, TPSAB1, TPSB2, TRIM28, TSC22D1, TSPAN13, TUBB2A, TYMP, UBE2M, UBE2S, UGT8, UPK1B, USP7, VSIG4, YME1L1, ZEB1, ZKSCAN1, ZNF146, ZNF282
